# CRCGN012_HEPG2_24H:I03

Organism: Homo sapiens
Source: Harmonizome dataset Carcinogenome Chemical Perturbation Carcinogenicity Signatures
Set type: small molecule perturbation
Association: gene-small molecule perturbation associations by differential expression of gene following small molecule perturbation
Measurement: gene expression by L1000 assay

penicillin-v-potassium 5.15 um perturbation at 24 h in HEPG2 (Carcinogenome)

Increased expression (29):
UBQLN2 P4HTM IKBKE TIAM1 CYCS AMDHD2 PPARG RPL39L CLPX HOXA10 HERC6 H2BC12 NOSIP SNAP25 MAMLD1 CHEK2 SFTPB E2F2 ADRB2 JADE2 CHN1 NOTCH1 CHMP6 METTL16 ZMYM3
PARG IKZF1 GPER1 SQOR

Decreased expression (22):
- LDHD (lactate dehydrogenase D)
- ZMIZ1 (zinc finger MIZ-type containing 1)
- KDM3A (lysine demethylase 3A)
- PCNA (proliferating cell nuclear antigen)
- SLC7A5 (solute carrier family 7 member 5)
- ZDHHC6 (zDHHC palmitoyltransferase 6)
- ST6GALNAC2 (ST6 N-acetylgalactosaminide alpha-2,6-sialyltransferase 2)
- NT5DC2 (5'-nucleotidase domain containing 2)
- HSD17B11 (hydroxysteroid 17-beta dehydrogenase 11)
- IARS2 (isoleucyl-tRNA synthetase 2, mitochondrial)
- NGRN (neugrin, neurite outgrowth associated)
- MMP8 (matrix metallopeptidase 8)
- GNAS (GNAS complex locus)
- CTNND1 (catenin delta 1)
- DNAJA3 (DnaJ heat shock protein family (Hsp40) member A3)
- SESN1 (sestrin 1)
- POLR3F (RNA polymerase III subunit F)
- CDKN1B (cyclin dependent kinase inhibitor 1B)
- GDF15 (growth differentiation factor 15)
- LRRC41 (leucine rich repeat containing 41)
- GSTO1 (glutathione S-transferase omega 1)
- BIN3 (bridging integrator 3)
